Set: LJP006 A549 24H-PD-0325901-0.04
Species: Homo sapiens
Database: Enrichr library LINCS L1000 Chem Pert
Set type: genes differentially expressed after treatment with a drug or compound
Resource: https://clue.io/

Up-regulated or higher (33):
- CTSZ (cathepsin Z)
- SERPINE1 (serpin family E member 1)
- PDZK1IP1 (PDZK1 interacting protein 1)
- CFB (complement factor B)
- DSP (desmoplakin)
- SST (somatostatin)
- IGHM (immunoglobulin heavy constant mu)
- HMOX1 (heme oxygenase 1)
- CD24 (CD24 molecule)
- GSTA1 (glutathione S-transferase alpha 1)
- HOXA5 (homeobox A5)
- DDX3Y (DEAD-box helicase 3 Y-linked)
- TSKU (tsukushi, small leucine rich proteoglycan)
- LOX (lysyl oxidase)
- ANPEP (alanyl aminopeptidase, membrane)
- PSMB8 (proteasome 20S subunit beta 8)
- PXDN (peroxidasin)
- GLS (glutaminase)
- HLA-F (major histocompatibility complex, class I, F)
- HLA-G (major histocompatibility complex, class I, G)
- PCK1 (phosphoenolpyruvate carboxykinase 1)
- IGFBP7 (insulin like growth factor binding protein 7)
- AMDHD2 (amidohydrolase domain containing 2)
- MSN (moesin)
- PMEPA1 (prostate transmembrane protein, androgen induced 1)
- SPINT2 (serine peptidase inhibitor, Kunitz type 2)
- KRT17 (keratin 17)
- APOA1 (apolipoprotein A1)
- LAMA3 (laminin subunit alpha 3)
- NDRG1 (N-myc downstream regulated 1)
- CGA (glycoprotein hormones, alpha polypeptide)
- SOX4 (SRY-box transcription factor 4)
- EFEMP1 (EGF-like fibulin extracellular matrix protein 1)

Down-regulated or lower (40):
ADRB2 ANXA1 CADPS2 CCND1 CEACAM1 CXCL8 DDAH1 DKK1 DLC1 DUSP4 DUSP6 ETV1 ETV5 FABP7 FOSL1 ID2 ITM2A KLK11 LMO3 LTF LYZ NLGN4X NPTX1 PHLDA1 PNMA8A
PROM1 RAD23B RGS2 S100A12 S100A9 SOX9 SPRY1 SPRY2 ST3GAL5 STUB1 TCN1 TIAM1 VCAN XIST ZBTB18
